Set: LJP006 HT29 24H-A443654-0.37
Species: Homo sapiens
Database: Enrichr library LINCS L1000 Chem Pert
Set type: genes differentially expressed after treatment with a drug or compound
Resource: https://clue.io/

Up-regulated or higher (41):
AKR1C2 ANKRD10 ANKRD36B APLP2 ATP6V0E2 BCL6 CCDC92 DAPK1 DHRS2 EMX2 FOLR1 GHR GOLGA8H GPNMB GSN H1-2 HOXC6 HSD17B11 KLF9 LINC00342 MFAP5 NBPF10 NEAT1 NNMT P4HTM
PHGDH RNF144A SCG5 SELENOP SERPINB2 SLC4A4 SPARC STAP2 STC2 TACC1 TFF1 TNFAIP8 TXNIP WIPF2 XYLT1 YKT6

Down-regulated or lower (50):
PHLDA1, LOXL1, ALOX15B, ATP6V1D, ROBO1, BID, FGFR3, CD24, LXN, APOC1, FADS2, CPB1, MSMO1, CFH, SDC4, RGCC, HBB, DKK3, SREBF1, PEG10, FADS1, GJA1, SORD, CDH11, PON2,
TUBB2A, PALLD, TM4SF4, CCND2, GTPBP8, MAPK13, FGFR2, GOLT1B, FABP5, TXNDC9, BASP1, RBM3, TARBP1, CEACAM6, TGM2, SERPINE2, SCARB1, ME1, S100A9, FPGS, RND3, CD52, NEBL, S100A8, MMP12
